Gene list: GSE60837_2_v_3_bcl9_mouse
Species: Mus musculus (genes given as human orthologs)
Database: Harmonizome dataset RummaGEO Gene Perturbation Signatures
Description: bcl9/9l ko healthy colon epithelium tumor model epithelial cells /variation bcl9 loxp/loxp bcl9l vil cre edta dissociated vs apc kras bcl9/9l ko tumor 32 model /variation 1638n/wt vil krasg12v/+ bcl9 loxp/loxp bcl9l cre colorectal (RummaGEO, )
Study: GSE60837
Link: https://rummageo.com/term-search?q=GSE60837
Set type: gene perturbation
Association: gene-gene perturbation associations by differential expression of genes across RNA-seq samples from NCBI GEO
Measurement: gene expression by RNA-seq

Increased expression (353):
AARD, AASDHPPT, ABCA1, ACAN, ACOD1, ACOT12, ACOT9, ADAMTS4, ADGRL4, ADSS2, AGPAT2, AIF1L, ALDH1A3, ALOX12B, ANKRD37, ANXA1, ANXA2, AP1S2, APLP1, APOA4, APP, ARHGDIG, ARL13A, ARL4C, ARSB,
ART4, ASB5, ATP11A, AXIN2, BCL9, BDKRB2, BHLHE40, BMERB1, BMI1, BMP1, BOK, BTF3, C15orf62, C1orf115, C1orf116, C5AR1, CACNA2D1, CACNB3, CALD1, CAND2, CAV3, CCDC116, CCDC120, CCL22, CCN2,
CCNG1, CCT4, CD3D, CD3G, CD40, CD44, CD53, CD8B, CDA, CDC42EP5, CDH5, CETN3, CFAP91, CH25H, CHMP4B, CHORDC1, CITED1, CLDN4, CLEC7A, CLMP, CLU, CNPY1, COL13A1, COL24A1, COLGALT2,
COMMD3, COQ3, COXFA4, COXFA4L2, CPED1, CREB5, CST6, CTLA4, CTNND1, CWH43, CXCL16, CXCL9, CYP21A2, CYYR1, DCUN1D5, DDIT4, DDX10, DGAT2, DIPK2B, DLX4, DMKN, DNMT3L, DOK1, DPYSL3, DSC1,
DSG3, DUSP22, DUSP4, DYNLT2, DYRK3, EGLN3, EIF2S3, EIF4E3, EIF5, ELK3, ELP2, EMCN, ENPP2, ERICH2, ESM1, ESR1, FAM162A, FAM162B, FAM185A, FAM237B, FAM3C, FAM43A, FAM78A, FBXO22, FGF7,
FKBP1A, FLT1, FOXC2, GAS2, GATA3, GDPD3, GLI2, GNB3, GNG10, GP1BB, GPR171, GPR27, GPR39, GPRC5B, GREB1, GSAP, GTF2A1, GZMK, HEY1, HFM1, HHIP, HLA-DMB, HMGCLL1, HOXA7, HOXD10,
HPCAL4, HRCT1, HSD3B7, HUNK, HYAL1, ID2, IDH1, IER3, IFNAR2, IGF2, IL10, IL1RN, IL2RA, IL33R, IL4R, IL7R, INHBA, INHBB, INSYN1, ITGA1, ITGAV, ITGB6, ITGB8, ITPRIPL2, JAG2,
JAM2, JAML, KCNMB4, KCTD11, KCTD8, KIF6, KPNA2, LAMA1, LAMA3, LAMC2, LAMP2, LAS1L, LDHD, LIPC, LPAR6, LPCAT4, LRRC4, LYG1, LYSMD2, MAFF, MAGI2, MBNL1, MLF1, MLKL, MMP10,
MMP12, MMP13, MMP7, MOCS2, MPZL3, MRPL3, MRPS22, MTMR11, MYC, MYCN, MYCT1, MYL7, MYO3B, MYOF, NES, NETO2, NIFK, NMNAT2, NOL8, NPC1L1, NUTM1, NXPE3, OSR2, PCLAF, PCSK6,
PDLIM7, PENK, PHLDB2, PIBF1, PITRM1, PLEK2, PLEKHS1, PMEPA1, PMM1, PPARG, PPCS, PPME1, PREX1, PREX2, PRSS22, PRSS56, PSAPL1, PSMA4, PSMG4, PTPRB, RAB39A, RAP2B, RASAL1, RASGRF2, RASL11B,
RBMS1, RBPMS, RDH10, REEP1, RGS1, RGS11, RGS2, RHEBL1, RNF128, RNF183, RNF43, RPL23, RPL26, RPL30, RPL31, RPL36A, RPL39, RPL7, RPS15A, RPS24, RPS25, RPS27L, RPS4X, RRAS, RTN4,
RUFY4, S100A11, S100A5, S1PR1, SCARA3, SCCPDH, SCOC, SCPEP1, SEM1, SEMA7A, SEPTIN7, SERF1B, SERPINA12, SERPINE1, SESTD1, SH3KBP1, SHTN1, SKP1, SLC16A3, SLC25A45, SLC26A1, SLC2A6, SLC4A11, SLC9A4, SLITRK6,
SNAI3, SNX20, SOAT2, SORBS3, SOX17, SOX9, SP5, SPHK1, SPSB4, SRD5A2, SRGN, SSBP1, STAC, STBD1, STX11, SUSD1, SYNCRIP, TBCA, TBX3, TCAF1, TCF21, TFEC, TGFBR2, TGM2, THBD,
TIMP3, TIPE1, TMCC3, TMEM266, TMEM65, TMOD3, TMPRSS11D, TMSB4X, TNC, TNFRSF11B, TNFSF18, TNS4, TPM1, TRIM29, TRPA1, TUBA1A, TWIST2, UNC13D, USP22, VMP1, VNN1, WNT11, WNT3, YDJC, ZMYND15,
ZNF503, ZNF667, ZNF784

Decreased expression (612):
ABAT, ABCB9, ABCD1, ABHD3, ACO2, ACSM3, ACSS1, AGO2, AGPAT4, AGR2, ALDH5A1, ALPK1, AMT, ANKRD11, ANKRD13A, ANKRD40, ANO1, ANXA13, APPL2, AQP4, AQP8, ARFGEF2, ARFGEF3, ARHGAP35, ARHGAP36,
ARHGAP39, ARHGEF11, ARHGEF28, ARMCX3, ARSG, AS3MT, ASAH2, ASPA, ATF7IP, ATOH1, ATP13A4, ATP1A1, ATP1B1, ATP2A3, ATP2C2, ATP6V0E2, ATXN2, AVPR1B, B3GNT5, B4GALT4, B4GALT5, BBS7, BCAS1, BCR, BEX4,
BFAR, BICD1, BMAL1, BMP2, BRPF3, C17orf78, C1QTNF6, C2CD4A, C2CD4C, C2orf72, C9orf152, CA4, CACNA1B, CACNA2D2, CAMK1D, CAMTA2, CAPN8, CAPN9, CAPSL, CASD1, CASKIN2, CASZ1, CBFA2T3, CBLN3, CBR1,
CCDC122, CCDC6, CCDC85C, CCDC88C, CCDC93, CCL28, CDK5R2, CDO1, CDON, CDS1, CELF3, CERS4, CFB, CHCHD7, CHD5, CHD7, CHGA, CHGB, CHP2, CHPT1, CHRM1, CHST13, CHST4, CLCA1, CLDN14,
CLDN8, CLDN9, CLIC6, CLIP2, CLOCK, CLSTN1, CMIP, CNGA1, CNKSR3, CNNM4, CNOT1, CNTD1, COG2, COL8A1, COQ10A, COX7A1, CPA2, CPLX2, CPM, CPNE2, CRACDL, CRACR2A, CREB3L1, CREB3L4, CRNN,
CRYBB3, CRYL1, CS, CSRNP3, CSRP2, CTNNBIP1, CYB561, DAP, DCLK2, DCST1, DENND11, DENND3, DEPTOR, DHRS1, DHRS11, DIP2A, DISP2, DLK1, DNAH8, DNAH9, DPP4, DTHD1, EGF, ENPP1, ENPP3,
ENTPD6, ENTREP2, ERGIC1, ERN1, ERN2, ESR2, ETNK1, ETNPPL, EXT1, FAABTP, FADS2, FAM114A1, FAM149A, FAM163A, FAM174B, FAM184B, FAM221B, FAM3A, FAM3D, FAR1, FAR2, FASTKD1, FBXL16, FCAMR, FCGBP,
FER1L6, FFAR1, FFAR2, FGF1, FGFBP1, FGFR3, FHL1, FMO4, FOXA2, FOXN1, FOXP1, FRRS1L, FRY, FUT2, FUT4, FXYD3, GABRB3, GALNT10, GALNT5, GBF1, GCG, GDA, GFPT1, GGCX, GGH,
GK5, GLT1D1, GLUL, GOLGA3, GOLGB1, GPAM, GPR119, GPR180, GPR20, GPRIN3, GPT, GPT2, GRB14, GRIK2, H1-0, HDLBP, HEBP2, HELZ, HEMGN, HEPACAM, HEPACAM2, HES2, HGFAC, HID1, HIPK1,
HJURP, HOXA13, HPD, HPN, HS6ST1, HTR4, HYKK, ICA1, IMPG1, INPP4B, INSL5, INTS6L, ITIH4, ITIH5, ITPKA, ITSN1, IVD, IYD, KANK1, KATNAL1, KATNIP, KCNB2, KCNH6, KCNJ2, KCNK5,
KCNMA1, KCNT1, KDELR2, KDELR3, KIAA0513, KIF12, KIF13A, KIF13B, KIF5C, KIFC2, KIT, KMT5A, KRT12, KRTAP3-1, L3MBTL3, LDAF1, LENG8, LGALS12, LIMK2, LIPG, LMAN1, LMO4, LMX1A, LRBA, LRCH1,
LRIG1, LRIG3, LYPD6B, LYVE1, MAGED1, MAGED2, MANSC1, MAOB, MAP10, MAP2K6, MAP3K5, MAP7, MAPK6, MBD1, MBP, MCF2L, MCOLN2, MCUB, MEF2D, MEGF9, MGAT4A, MICAL2, MISP3, MLXIP, MLXIPL,
MPI, MPP2, MROH2A, MRS2, MTF1, MTSS1, MTX3, MUC1, MUC2, MYCBP2, MYCBPAP, MYO15B, MYO5C, MYORG, NAALADL1, NAGA, NANS, NAPEPLD, NCALD, NCCRP1, NCOA1, NCOA3, NDRG3, NEFM, NEUROD1,
NKIRAS2, NOL3, NPAS2, NRBP2, NSF, NT5E, NUCB1, NXPE2, NXPH1, ODAD1, OGDH, OR51C1, OR51E2, OSBPL2, OSBPL6, P2RX4, P2RY4, PAFAH2, PAK1IP1, PALM2AKAP2, PAPSS1, PARM1, PARVA, PBX3, PC,
PCCA, PCDHGC5, PCK1, PCLO, PDCD4, PDE2A, PDIA5, PDP2, PDXDC1, PEDS1, PELI2, PEX5L, PFKFB4, PHLPP1, PHLPP2, PHYHIP, PIK3C2B, PIK3C2G, PITPNM3, PIWIL4, PLA2G10, PLA2G3, PLAAT5, PLAG1, PLCE1,
PLEKHA6, PLEKHA8, PLEKHD1, PLEKHG6, PLEKHH1, PLPP1, PMM2, PNMA8B, POU2F1, PPA1, PPARD, PPARGC1A, PPARGC1B, PPIF, PPIP5K1, PPY, PRCP, PRDX5, PREPL, PRICKLE3, PRKACB, PRKCD, PRRC1, PRUNE2, PSD3,
PTGER3, PTPN3, PTPRF, PTPRN, PTPRN2, PTPRT, PTTG1IP, PXK, PYGB, PYROXD2, PYY, QSOX1, RAB11FIP4, RAB15, RAB27A, RAB3D, RAMP1, RAP1GAP, RAP1GAP2, RAPGEF3, RAPGEF5, RAPGEFL1, RASD1, RASD2, RBM20,
RBP4, RCAN3, RCBTB1, RCOR1, REEP5, REP15, RESP18, RETREG1, RETSAT, RFX6, RGMB, RGS17, RGS7, RGS8, RHOC, RHOT2, RIC3, RIMBP2, RNF152, RNF185, RORC, RPGRIP1, RPH3AL, RSAD2, SACK1C,
SAMD13, SCAMP1, SCG5, SCIN, SCML2, SCN3A, SCNN1A, SCNN1B, SDR42E1, SEC16A, SEC24B, SEC24D, SEC31A, SEL1L3, SELENOM, SELENOS, SEMA4G, SEMA5A, SGPL1, SIK3, SIPA1L2, SIPA1L3, SLC12A8, SLC13A2, SLC15A1,
SLC18B1, SLC1A1, SLC20A1, SLC22A15, SLC25A12, SLC25A3, SLC25A34, SLC25A5, SLC26A2, SLC26A3, SLC27A2, SLC31A1, SLC35A2, SLC35C1, SLC35E1, SLC35F2, SLC38A11, SLC39A11, SLC43A1, SLC44A3, SLC66A2, SLC6A19, SLC6A7, SLC9A3, SLCO2A1,
SMAD1, SMIM10L2A, SMIM14, SMIM24, SMIM31, SMOC2, SNAP25, SNED1, SNPH, SPEN, SPINK1, SPINK4, SPRY2, SRGAP1, SRRM2, SSTR1, ST6GAL1, STARD10, STARD13, STEAP2, STEAP3, STIM1, STK39, STXBP6, SUCLG1,
SULT2B1, SUN1, SURF4, SYBU, SYCN, SYDE2, SYNE3, SYNPO, SYT6, SYT7, SYTL1, SYTL2, TBC1D19, TBC1D30, TBCCD1, TCEA3, TCEAL9, TDRD1, TEKTIP1, TESK2, TET2, TET3, TEX11, TFCP2L1, TFF3,
THBS4, THOC5, TM6SF2, TM9SF1, TM9SF4, TMEM182, TMEM263, TMEM37, TMEM39A, TMEM63A, TNFRSF21, TNFSF13, TP53I11, TPCN1, TPH1, TPPP3, TPSG1, TRAK1, TRAPPC10, TRIM46, TRIQK, TRPM6, TRPV1, TRPV3, TSC1,
TSC22D3, TSPAN13, TSPAN3, TSPAN5, TTC22, TTC38, TTC39A, TTLL6, TXNDC11, TXNDC12, TXNDC5, UAP1, UGGT1, UNC5A, UNC80, USP2, USP54, UTP20, VAMP2, VSIG1, VWA5B2, WBP2NL, WFDC8, WWC2, WWP2,
XIRP1, XPR1, ZBTB7A, ZDHHC7, ZG16, ZNF467, ZNF516, ZNF592, ZNF618, ZNF704, ZNF879, ZP1
